Set: CRCGN015_MCF10A.WT.HP_24H:D09
Species: Homo sapiens
Database: Harmonizome dataset Carcinogenome Chemical Perturbation Carcinogenicity Signatures
Description: 2,4-dinitrotoluene 11.11 um perturbation at 24 h in MCF10A.WT.HP (Carcinogenome)
Set type: small molecule perturbation
Association: gene-small molecule perturbation associations by differential expression of gene following small molecule perturbation
Measurement: gene expression by L1000 assay

Increased expression (35):
- SLC37A4 (solute carrier family 37 member 4)
- PEX11A (peroxisomal biogenesis factor 11 alpha)
- PPARG (peroxisome proliferator activated receptor gamma)
- ABCC5 (ATP binding cassette subfamily C member 5)
- STK10 (serine/threonine kinase 10)
- YTHDF1 (YTH N6-methyladenosine RNA binding protein F1)
- GCNT2 (glucosaminyl (N-acetyl) transferase 2 (I blood group))
- HSD17B2 (hydroxysteroid 17-beta dehydrogenase 2)
- TLR3 (toll like receptor 3)
- UGT2A3 (UDP glucuronosyltransferase family 2 member A3)
- GNG11 (G protein subunit gamma 11)
- MAGEA6 (MAGE family member A6)
- HMG20A (high mobility group 20A)
- ABCF1 (ATP binding cassette subfamily F member 1)
- SLC3A1 (solute carrier family 3 member 1)
- TMEM177 (transmembrane protein 177)
- ERI2 (ERI1 exoribonuclease family member 2)
- FCN2 (ficolin 2)
- TNS3 (tensin 3)
- KRT13 (keratin 13)
- RIDA (reactive intermediate imine deaminase A)
- HSD3B1 (hydroxy-delta-5-steroid dehydrogenase, 3 beta- and steroid delta-isomerase 1)
- ENPEP (glutamyl aminopeptidase)
- GBA3 (glucosylceramidase beta 3 (gene/pseudogene))
- HILPDA (hypoxia inducible lipid droplet associated)
- CCDC198 (coiled-coil domain containing 198)
- INHBE (inhibin subunit beta E)
- HMGCS2 (3-hydroxy-3-methylglutaryl-CoA synthase 2)
- RAB21 (RAB21, member RAS oncogene family)
- NPC1L1 (NPC1 like intracellular cholesterol transporter 1)
- VPS33B (VPS33B late endosome and lysosome associated)
- CDHR2 (cadherin related family member 2)
- PBLD (phenazine biosynthesis like protein domain containing)
- CSAG2 (CSAG family member 2)
- MRPL46 (mitochondrial ribosomal protein L46)

Decreased expression (26):
HAT1, PCCB, CD44, TRAPPC3, VDAC1, CRTAP, MSMO1, ANXA2, IFRD2, TCTA, TKT, TMEM43, MSN, PTDSS2, KDELR1, KRCC1, BSPRY, ATP1A4, TNFRSF12A, SCARA3, TSC22D4, CD151, UNC119B, KRT34, PLAUR,
GAS7
